Organism: Homo sapiens
Source: Harmonizome dataset CMAP Signatures of Differentially Expressed Genes for Small Molecules
Set type: small molecule perturbation
Association: gene-small molecule associations by differential expression of gene following small molecule perturbation
Measurement: gene expression by microarray

Increased expression (98):
- H3C6 (H3 clustered histone 6)
- SETBP1 (SET binding protein 1)
- PPP2R5B (protein phosphatase 2 regulatory subunit B'beta)
- AP2A2 (adaptor related protein complex 2 subunit alpha 2)
- EGR1 (early growth response 1)
- SIRT4 (sirtuin 4)
- RNF39 (ring finger protein 39)
- WIF1 (Wnt inhibitory factor 1)
- HRH3 (histamine receptor H3)
- MPZ (myelin protein zero)
- SLC5A1 (solute carrier family 5 member 1)
- TNFRSF10B (TNF receptor superfamily member 10b)
- HAPLN1 (hyaluronan and proteoglycan link protein 1)
- SYT5 (synaptotagmin 5)
- KANSL1L (KAT8 regulatory NSL complex subunit 1 like)
- SLC12A3 (solute carrier family 12 member 3)
- ZNF609 (zinc finger protein 609)
- TBC1D8 (TBC1 domain family member 8)
- LTB4R (leukotriene B4 receptor)
- MPPE1 (metallophosphoesterase 1)
- LMTK1 (lemur tail kinase 1)
- SNAP25 (synaptosome associated protein 25)
- CYP27A1 (cytochrome P450 family 27 subfamily A member 1)
- IFFO1 (intermediate filament family orphan 1)
- ADGRA2 (adhesion G protein-coupled receptor A2)
- HBS1L (HBS1 like translational GTPase)
- RUNX1 (RUNX family transcription factor 1)
- MUC6 (mucin 6, oligomeric mucus/gel-forming (gene/pseudogene))
- ZSWIM1 (zinc finger SWIM-type containing 1)
- APC (APC regulator of Wnt signaling pathway)
- CDADC1 (cytidine and dCMP deaminase domain containing 1)
- TNC (tenascin C)
- ETV7 (ETS variant transcription factor 7)
- XIAP (X-linked inhibitor of apoptosis)
- NR3C1 (nuclear receptor subfamily 3 group C member 1)
- GPR15 (G protein-coupled receptor 15)
- KCNJ5 (potassium inwardly rectifying channel subfamily J member 5)
- GNG13 (G protein subunit gamma 13)
- SP1 (Sp1 transcription factor)
- NOP14-AS1 (NOP14 antisense RNA 1)
- MIR9-1HG (MIR9-1 host gene)
- GJB3 (gap junction protein beta 3)
- GK2 (glycerol kinase 2)
- SCN3B (sodium voltage-gated channel beta subunit 3)
- TAGLN3 (transgelin 3)
- KRT83 (keratin 83)
- MYCL (MYCL proto-oncogene, bHLH transcription factor)
- CYLC1 (cylicin 1)
- FGF4 (fibroblast growth factor 4)
- NCAN (neurocan)
- CRYGC (crystallin gamma C)
- GAMT (guanidinoacetate N-methyltransferase)
- IQCC (IQ motif containing C)
- OSBPL10 (oxysterol binding protein like 10)
- HAP1 (huntingtin associated protein 1)
- ELAPOR1 (endosome-lysosome associated apoptosis and autophagy regulator 1)
- CCDC85C (coiled-coil domain containing 85C)
- LY6G6C (lymphocyte antigen 6 family member G6C)
- DRD2 (dopamine receptor D2)
- GPD1 (glycerol-3-phosphate dehydrogenase 1)
- MTHFR (methylenetetrahydrofolate reductase)
- KLK13 (kallikrein related peptidase 13)
- LOC284244
- CLPS (colipase)
- VPS53 (VPS53 subunit of GARP complex)
- EFR3B (EFR3 homolog B)
- ITGB3 (integrin subunit beta 3)
- WSCD1 (WSC domain sialate O sulfotransferase 1)
- WNT10B (Wnt family member 10B)
- ELSPBP1 (epididymal sperm binding protein 1)
- ATN1 (atrophin 1)
- NTRK3 (neurotrophic receptor tyrosine kinase 3)
- PRAMEF10 (PRAME family member 10)
- FXYD5 (FXYD domain containing ion transport regulator 5)
- MYH2 (myosin heavy chain 2)
- NPTX1 (neuronal pentraxin 1)
- RPL23AP53 (ribosomal protein L23a pseudogene 53)
- TMPRSS15 (transmembrane serine protease 15)
- SUGP1 (SURP and G-patch domain containing 1)
- TIMP3 (TIMP metallopeptidase inhibitor 3)
- LRRN3 (leucine rich repeat neuronal 3)
- COL4A3 (collagen type IV alpha 3 chain)
- RAB6B (RAB6B, member RAS oncogene family)
- WDFY3 (WD repeat and FYVE domain containing 3)
- RSPH14 (radial spoke head 14 homolog)
- WWP2 (WW domain containing E3 ubiquitin protein ligase 2)
- XIST (X inactive specific transcript)
- ITIH2 (inter-alpha-trypsin inhibitor heavy chain 2)
- HFE (homeostatic iron regulator)
- PHC3 (polyhomeotic homolog 3)
- LRRTM2 (leucine rich repeat transmembrane neuronal 2)
- MEF2D (myocyte enhancer factor 2D)
- REM1 (RRAD and GEM like GTPase 1)
- ENPP2 (ectonucleotide pyrophosphatase/phosphodiesterase 2)
- CDK6 (cyclin dependent kinase 6)
- RASGRP2 (RAS guanyl releasing protein 2)
- SLC43A3 (solute carrier family 43 member 3)
- CBL (Cbl proto-oncogene)

Decreased expression (100):
MAP9, DGCR11, ANKRD36, NECAB3, DNTTIP2, KIF3A, ERO1A, SH2D4A, MRPL52, CARM1, EIF5A2, NIPAL2, AZI2, OPA3, LIN7B, SPATA7, PPP4R3B, SHARPIN, SPIN1, EVL, GINS4, BMAL2, H1-3, SNX16, ICE2,
SLC27A6, PROS1, TNFSF13, FAAP100, PSENEN, TRABD, NEK3, PIM2, HMG20A, PIN1, CD302, GEMIN8, CLK1, GABPA, EIF2AK2, ZNF211, QTRT1, CLDND1, SMPDL3B, SOX12, DLEU2, MEIS2, CYBA, ACYP1, TM7SF3,
MYO1F, CHUK, GPX2, PCOTH, SHOC2, FAAP24, COCH, CASP3, DNAJB2, STARD5, GPALPP1, FLCN, STAP2, H2AC17, LOC642236, GAN, TWF2, FKBP14, SNAPC2, CEMIP2, GATC, MPDU1, DNAJC3, FAM169A, CCDC186,
SDC3, MSRA, DNAJC17, PRRG1, FAM184A, RAB3A, RIN2, AEN, RBM41, DEPDC1, UAP1L1, C1orf159, SLC20A2, ZNF571, SCAI, NCS1, ZBED1, CUEDC1, TRAPPC11, PMCH, CENPQ, PYCR3, C3orf52, CYP27B1, MANBA

Gene set: (+/-)-catechin-4837
